# Balsalazide (sodium hydrate)_SW 900

Organism: Homo sapiens
Source: Harmonizome dataset Tahoe Therapeutics Tahoe 100M Perturbation Atlas
Set type: drug perturbation
Association: gene-drug perturbation associations by differential expression of gene following drug perturbation
Measurement: gene expression by RNA-seq

Balsalazide (sodium hydrate) perturbation in SW 900 cell line (Tahoe Therapeutics)

Increased expression (100):
NRG1, FN1, SLC5A3, KCNMA1, MRPS6, HMGA2, GRB10, LIMCH1, STC2, P4HA1, RAI14, CADM1, TRIO, ERRFI1, PHLDA1, FAM13A, AKAP12, CD109, HSP90B1, ESYT2, VEGFA, EFNA5, HIVEP2, BHLHE40, FAT1,
PAG1, SHC3, APBB2, CNIH3, TENM4, TMEM165, ZFP36L1, KCNQ5, ITGA1, MTSS1, SLC35F3, ELL2, IGFBP3, SAMD4A, MGAT5, SLC2A3, LOX, SFRP1, IGFBP5, HIPK2, FBN1, PLIN2, HERC4, CTBP2, ZCCHC7,
PDE4D, SEMA4A, TMEM65, ITPR1, CRTAC1, ZSWIM6, HPS3, NFATC2, FLNB, CCSER1, MTR, CRIM1, SIRT1, TCIM, MAP4K3, ARHGAP35, NDRG1, LYST, AGPAT4, MACF1, SEMA5A, WARS1, GPC6, SERPINE2, MLPH,
INTS6, MYOF, RFX2, FMNL2, CHGB, CSGALNACT2, RASSF8, EGFR, PRKCA, GNPDA1, TSHZ2, SH3PXD2B, BACE2, SOX5, SCD, DGKH, ITGB3, MMAB, HILPDA, SOD2, DENND5B, VAC14, TNFAIP3, CDH11, IL6

Decreased expression (100):
GAPDH, PTGS2, CYP1B1, MT2A, SQSTM1, NAMPT, HIF1A, EXT1, CENPF, HNRNPA2B1, PRRC2C, HSP90AA1, VCL, VIM, TXNRD1, FTL, PABPC1, TBC1D8, TPT1, ARL6IP1, TMSB10, NAP1L1, HLA-B, CANX, B2M,
RBM39, NPM1, RPS12, CXCL8, OSMR, GLIS3, ARID4B, RPS6, RPL12, ASPM, DDX5, TPR, NUCKS1, RBM25, RPL9, YBX3, B4GALT5, IFI27, CD44, TOP1, MKI67, CTNNB1, PTMA, RPL26, RRBP1,
HSP90AB1, STAT1, SEPTIN7, POLR2A, ACTN4, ACBD3, RPS24, RPL35A, RPLP1, RAD21, CALM2, TAX1BP1, TM9SF3, FNBP1, RPS19, SYT1, S100A6, RPL11, BASP1, IFI16, TOP2A, EIF1, ABL2, MIS18BP1, KIF5B,
CTNND1, RBPJ, WSB1, EIF3A, YWHAZ, NFE2L2, BRAF, RPL23, ARF1, ITGB1, VMP1, ETV1, RPS20, DLG1, UBE2K, UBE2D3, TPI1, SMURF2, PELO, PTPN12, UQCRB, NTN4, GNAS, HNRNPH1, RPS21
